Organism: Homo sapiens
Source: Harmonizome dataset Tahoe Therapeutics Tahoe 100M Perturbation Atlas
Set type: drug perturbation
Association: gene-drug perturbation associations by differential expression of gene following drug perturbation
Measurement: gene expression by RNA-seq

Increased expression (100):
VIM, UACA, KCNMA1, SERPINE1, TMSB10, ANGPTL4, PTMA, ENO1, LDHA, HSP90AB1, VCL, RPS3, HSP90AA1, L1CAM, HMGA2, RNF220, MT2A, NAV2, HIVEP3, EEPD1, RPS12, FTH1, DRAP1, ERGIC1, DDIT4,
MAP1B, SRRM2, RPS17, CD109, TRIO, RTN4, FOSL1, SPTBN1, EGFR, RPS7, MEF2A, FHL2, HYOU1, PTP4A2, TOP2A, SDK1, SEPTIN9, STC2, SPIRE1, THSD4, EGR1, MCL1, MFGE8, EIF2S2, SYNJ2,
RPL23, ARL6IP1, SMC4, HIPK2, PPARG, PDE10A, TANC2, SLC4A7, DNAJC10, LRRFIP1, ATRX, FLNA, GBE1, DHX32, HMGB2, ITGA6, ASAP2, BCL10, HPCAL1, NHSL1, HILPDA, KRT18, NFE2L1, CALM1, PTPRF,
KPNB1, SMARCA1, RAD51B, LRP5, RNF213, BZW1, ITPR3, DGKD, FTL, SNX3, CMIP, ATXN2L, ITGA3, EHBP1, ANP32B, SMURF1, MKI67, HSPG2, WEE1, MTCL1, SH3KBP1, TM9SF4, KMT5B, MYO10, ANKRD11

Decreased expression (100):
GAPDH, FBL, SAMD4B, PABPC1, ACTG1, ERRFI1, UBC, ACTN4, AHNAK, AKAP12, HSP90B1, TM4SF1, RPS16, WWTR1, TXNRD1, EIF1, RPL35A, ZCCHC7, PSMC4, SMAD3, HNRNPA2B1, ZFP36, LOC112694756, CANX, ZNF780B,
HSPA5, SFTPA2, SPAG9, ARHGEF12, ASPH, ITGB1, CD44, YBX1, AP2B1, TAF1D, NUP98, DSCAM, S100A10, P4HA1, RBM39, ARHGAP29, TAX1BP1, CUL4B, GOLGB1, RPS2, RPLP1, TBC1D8, CDK13, KMT2A, ATF6,
NAP1L4, ATP5F1B, NPM1, RPL28, EIF4A2, ASH1L, ARRDC3, ASNS, RPL4, BIRC2, EEF1A1, HERC4, RPL8, CRIM1, FAF1, PPP6R3, KDM3A, CARS1, NUCKS1, ANKHD1, TSC22D2, NOP58, NAMPT, BRD2, UBR5,
STAT3, ZC3H11A, HNRNPL, FOXO3, JAK1, JMJD1C, OGA, TAOK1, WDR45B, CTTN, SCD, TAPBP, GLG1, SMG1, CMSS1, LUC7L3, DEK, RSL1D1, MATR3, CCND1, TMSB4X, THOC2, ITGA2, SF3B2, RAB10

Gene list: Tetracycline (hydrochloride)_PANC-1
Tetracycline (hydrochloride) perturbation in PANC-1 cell line (Tahoe Therapeutics)
